Set: TLR9
Species: Homo sapiens
Database: Harmonizome dataset LINCS L1000 CMAP CRISPR Knockout Consensus Signatures
Description: toll-like receptor 9. The protein encoded by this gene is a member of the Toll-like receptor (TLR) family which plays a fundamental role in pathogen recognition and activation of innate immunity. TLRs are highly conserved from Drosophila to humans and share structural and functional similarities. They recognize pathogen-associated molecular patterns (PAMPs) that are expressed on infectious agents, and mediate the production of cytokines necessary for the development of effective immunity. The various TLRs exhibit different patterns of expression. This gene is preferentially expressed in immune cell rich tissues, such as spleen, lymph node, bone marrow and peripheral blood leukocytes. Studies in mice and human indicate that this receptor mediates cellular response to unmethylated CpG dinucleotides in bacterial DNA to mount an innate immune response. [provided by RefSeq, Jul 2008] (NCBI Entrez Gene Database, 54106)
Link: https://ncbi.nlm.nih.gov/gene/54106
Set type: gene perturbation
Association: gene-gene associations by differential expression of gene A following perturbation of gene B
Measurement: gene expression by L1000 assay

Increased expression (249):
MGP, SFRP1, PEG3, FCGBP, CXCL12, CRABP1, OPHN1, IFI6, RARRES1, RGS5, GOLGA8A, IGFBP5, NTRK2, CFD, CSGALNACT1, IKBKE, F3, MX1, XPO7, MEF2C, PEBP1, TFF1, GSTM3, MAGEA3, TGFBR3,
ACKR3, DLK1, SRPX, CXCL8, TG, PDE4B, NRN1, PNMA8A, ATP1B3, GUCY2C, MT1X, ARHGEF40, GBP2, MUC2, SCD5, MEN1, MKNK2, CHGB, CXCL5, FMO1, MAB21L2, NID2, LCP1, VTCN1, GOLGA8H,
IKZF1, HOXC6, ZNF721, ATP1A1, PKIA, ADGRG6, NES, IFIT1, DHDDS, ABAT, LY6E, HNRNPL, ROBO1, HAUS2, ZNF160, SCGB2A2, PADI2, MT1H, TIMP4, ARHGEF6, SOX10, BST2, DDR2, SSPN, NRCAM,
FMOD, RGS4, PRPH, BHLHE41, TFF3, EDN3, MT1F, PRR11, IFIT3, TCP1, FABP4, ZMIZ1, IGF2BP3, THBS4, SRSF4, MCAM, SCGB1D2, LAMB1, VLDLR, KRT15, KCNJ2, RET, PTPRN2, INSR, GLG1,
LRRN3, GAS1, TP63, PCDH9, TENT5A, MTARC1, TUBB2B, OAS2, KLHDC8A, HNRNPA1, RSAD2, HERC5, FGFR1, LAMA4, MAF, ACTG2, GLDC, RCBTB2, PABPC3, CPE, MAN1C1, COL15A1, PROM1, PTCH1, BBX,
GPM6B, GNAS, IFI44L, PDE8B, ABCA8, ASCL1, ITM2A, AKAP12, ARID4A, MT1G, PDE10A, TCTN2, GAP43, SCPEP1, RELN, CDKN1A, TENT5C, PPP1R1A, BMP6, HK2, WNT4, GMDS, SOBP, EIF6, F2RL1,
TXLNA, ATP5F1D, MAGEA12, SYNE3, TSHR, NEAT1, MXRA8, LGALS13, CCNB1, SF3A1, L1CAM, ADM, BRD2, PDE1A, PDZRN3, DUOX2, MATN2, HERC6, SLC12A2, NCAM1, MAGEA1, NBPF10, NR5A1, CYBA, MBOAT7,
RIGI, SLC2A3, PDCD4, PNMA2, ABLIM1, JAK2, CHPT1, SV2A, PHIP, CHRNA3, MXRA5, CLTB, RIOX2, CDC42, SGCE, CXADR, FGF1, SRM, LRP4, DDX60, MCM2, FHL1, SNCA, FGF9, S100A7,
SMAD3, LRRC8D, XPNPEP2, PPIF, MT1HL1, ACACB, PRAME, SLN, SLC25A37, CALML3, PDGFRL, NCALD, USP11, VDAC2, PNN, SFRP4, TCF7, RAB29, NELL2, PLIN1, MX2, CKAP4, RNPS1, VSNL1, PLAAT4,
SARAF, OLFM1, RAP1GAP, EEF1A2, SEMA3G, CRYAB, NME3, KYNU, PNISR, FOXE1, TYRP1, SRPRB, PDGFRA, MYL4, MACF1, ALDH9A1, CLCA1, PTPN1, GPC3, SNTB2, XRCC2, NDRG1, CIRBP, DIO1

Decreased expression (249):
TXNDC9, HPGD, SLC25A46, DCK, RHOB, BIK, CXCL13, NNMT, TGM2, MET, AKR1C3, MICAL2, ANXA4, GPRC5A, CPA3, TACSTD2, SIRT3, S100A2, TSEN2, RNASE1, CAPG, ID1, PHACTR2, ANXA3, KRT18,
GNG10, PEA15, VAMP8, TMEM267, HSD17B6, SAR1B, TPSAB1, MALL, GALNT3, SRD5A1, KLF10, TIMP3, PON2, EIF1AY, MTRR, QPCT, ALOX5, TCTA, PLEKHF2, CDC42EP3, NAT1, SCNN1A, NEDD4, FCER1A, ZSCAN31,
JCHAIN, EXPH5, TIMM8B, TBC1D8, IDO1, TSPAN6, SPON1, AMIGO2, MSMB, CDS1, TMEM126B, AHNAK2, SCGB1A1, ENPP2, SGPP1, GRSF1, IL18, GEM, SLC19A2, RPIA, NMU, PFDN4, SAMSN1, TRAPPC3, CUX2,
C1D, SFTPD, GUCY1A1, GUCY1B1, SLC1A3, PTP4A1, SEMA3C, GPNMB, EAF2, SFTPC, ARID4B, PDCD10, SUMO1, CTSH, CEACAM6, CASP8, IMPA2, AREG, SRC, RGS2, TMED7, PAEP, PTER, MTX2, TMPRSS2,
RAB20, ORC4, MTCL1, FLRT3, PPP1R3C, TIMM17A, EMX2, RBM7, PGC, SORD, CPB1, C1QA, HSPB8, NPTN, SLCO4A1, RAB38, FCER1G, RP2, DAPK1, SLC12A7, ARL5A, RIPOR2, UGCG, SLC15A2, ACP5,
CAPZA2, PDGFC, NUSAP1, CPD, PANK3, ADIRF, CHKB, SUB1, APOC1, CD52, HAT1, TIMP1, SMPDL3A, EZR, NPAT, KRCC1, ZNF468, HNMT, CETN2, STK26, TGFBI, ELF3, SEC24A, ACOT9, SLC3A1,
TUFT1, SLC38A1, CIT, GSTP1, PIK3C2A, SDC4, SOX9, SLC14A1, LY96, GTF2A2, HOXB2, NECTIN3, SC5D, MARCHF7, C1QB, SERPINI1, TSC22D1, COMMD8, GPI, AMACR, VEGFA, GBA1LP, SLC34A2, KATNBL1, HSDL2,
MRPS2, TRIB3, PRKCI, LACTB2, RBX1, RAD51C, PAGE4, ASF1A, YWHAH, MED21, CCNG2, DCP2, LRRC15, TMEM158, PRSS8, RAB9A, FIS1, GMCL1, MDFIC, ITGBL1, BCL2L1, TNFAIP8, SLC16A5, TEX30, BNIP3,
HSPA2, CYP2B6, AASDHPPT, RAB32, ZDHHC11, DHCR24, MEIS2, NOP10, COX7B, CLDN3, TRAF5, SEPTIN10, TTC33, CNOT8, KDM5D, CRYM, LPXN, PSMA6, HMGCS2, UBL3, NEK7, TYROBP, INSIG2, MS4A6A, DDX18,
INHBA, CST3, MED7, SPAG16, UBE2D1, CASP3, ZCCHC10, CD46, ARHGEF12, PYROXD1, NDNF, COL6A3, FASTKD3, MLPH, CKS2, PLEKHA5, PXDC1, YTHDF1, SOCS5, TRIM13, FMO5, TSPAN8, WASF1, ARG1
